Organism: Homo sapiens
Source: Enrichr library LINCS L1000 Chem Pert
Set type: genes differentially expressed after treatment with a drug or compound
Resource: https://clue.io/

Up-regulated or higher (15):
ATP6V0E1, AURKA, IFT81, ITGA10, KERA, KRIT1, L1CAM, MAP3K7, NR4A2, NRSN2, NRTN, PRDM2, SPICE1, TBC1D16, TNFAIP8

Down-regulated or lower (3):
CPS1-IT1, CRY2, FUBP1

Gene set: CPC015 MCF7 6H-famciclovir-10.0
